Organism: Mus musculus (genes given as human orthologs)
Source: Harmonizome dataset GEO Signatures of Differentially Expressed Genes for Gene Perturbations
Set type: gene perturbation
Association: gene-gene associations by differential expression of gene A following perturbation of gene B
Measurement: gene expression by microarray

Increased expression (243):
ARL5A, BCL3, SULT6B1, TAS1R3, SLITRK6, IP6K3, PTPN21, IRAG2, RAG2, ABCG1, CRIP1, AVPR1A, PTAFR, TAFA4, P4HTM, NFATC1, HES3, GP6, NOP2, ANXA13, ROS1, RNASE1, MS4A10, DYSF, SPIN1,
RYR2, CASC3, VPS18, N4BP2, CDC25C, IQGAP1, WSCD1, ATP1B4, HESX1, TBC1D7, TEX264, PPA2, SCARF1, GLB1L3, CCDC126, VGLL1, MTF1, PLAGL1, SCRG1, PRSS27, HLA-DQB1, GAN, OTC, CPLX1, RARB,
STK11IP, CENPH, EIF2S3, ATE1, NKAIN4, PLP2, AMDHD1, MMRN1, GTSE1, GC, SQSTM1, STX2, PDCD2, MSL1, ANO4, RASGRP4, CNTN6, TMEM150B, GMPS, ADORA3, MUC15, PRSS45P, MACROH2A2, CYP4A22, FOXC2,
TSPAN15, OSR1, TMC2, ARSJ, SH3D19, ERH, MYBPH, CIB3, SLC22A24, GTF2H1, ANO8, NSL1, UNC45B, PTF1A, KRTAP4-8, TMEM132E, ARFGAP3, MRPL9, RTN3, CITED1, SATB1, STIP1, MBD2, AKAP1, CHRNA4,
SLC9A1, TTC38, FGG, SIGIRR, MXD4, PIK3R1, OXGR1, SLC10A2, KCNG2, HYAL4, PMFBP1, TCF15, CCT6B, FXR2, SH3GL3, RFX8, SDAD1, DHH, CCNC, PHLDA3, ATPAF2, CHAT, GPR17, SAA2-SAA4, SBDS,
NFATC2, PLEKHA3, USP29, BIRC5, HLA-DRA, GPR34, DFFB, CBX8, ZFP57, ASPG, PSMB11, NDUFB10, MAS1, STAT5B, RDH5, MORC1, ANGPT2, ARHGAP6, TRIM46, SVOPL, RCAN2, FOXS1, SGCD, MAEL, VWA2,
NUDT2, TMEM45A, EMID1, SMTNL1, UCK2, PITX2, LRIT1, GJA4, GPR15, MRPL36, FBP2, CNPY4, OLFM2, KRT20, GATAD1, SLITRK5, SLC35D2, PAPPA2, NICN1, UNC79, CRIPTO, RIMS1, RPL22, NUDT1, HEXB,
CDCA2, TFAP2E, CD19, PSPN, ITLN1, TFAP2B, AMBP, KNG1, ASB15, FADS1, SYCE1L, TRIM72, HEXA, ATXN7L3, SLC22A14, KLHDC7A, ADH4, TNMD, PPP2R1A, NOBOX, RPL21, AQP7, CAVIN1, BLOC1S2, SRP54,
CCT8L2, TAB3, BLOC1S3, RGS7, TP53I13, IL20RA, SURF6, SHROOM1, NKX3-2, NME7, MYLK2, TMEM208, GSTM2, STARD7, DGKK, SUN5, RPH3A, FHOD3, ELANE, YWHAH, CD48, ROR1, LURAP1, ENOX2, SBF1,
ADGRG5, CAMSAP1, PKHD1L1, ODAM, PABPC5, CREBRF, POLB, ZIC4, FOXD4, TLL2, GTF2H3, LRIT2, GNL2, COL6A5, TXK, OTX1, KIAA0408, H2BC5

Decreased expression (224):
A2M, ABCB4, ACER1, ADAM18, ADAM7, ADCY8, AFG2B, AKAP13, ALX1, AMOT, APCS, ARF6, ARHGEF17, ARL13A, ASB2, ATG4B, ATP5PO, ATXN7L2, AUTS2, BCAR3, BLOC1S5, BRD3, BRIX1, BRS3, C1GALT1,
C1QL2, CACNG3, CALHM5, CAMK1G, CBLN2, CBR1, CCDC116, CCKAR, CD2BP2, CDHR2, CDX4, CERKL, CERS2, CHCHD10, CHST12, CHST9, CLCA2, CLK3, CNDP1, COL25A1, COLEC10, COPS6, CRH, CRYGB, CTR9,
CUTA, CYB561, CYB5R4, CYBRD1, CYP2R1, CYP8B1, DAZAP2, DCAKD, DCST2, DCTN3, DCUN1D4, DHRS3, DKK4, DMAP1, DNAJC1, DNASE2B, E2F6, EFHC2, ELMO1, EPX, ERN2, F11, FANCB, FBXL14, FEZF2,
FGFR4, FKBP2, FKBPL, FRMD6, FZD1, G6PC1, G6PC2, GABARAPL2, GAL3ST1, GARIN3, GAS2L2, GBP7, GET4, GOPC, GPATCH2, GPR137C, GPR151, GPR6, GUCA1A, GXYLT1, HAND2, HEMGN, HIP1, HOXC4, INTS10,
ITGBL1, JAZF1, JMJD6, KARS1, KCNJ12, KCNJ5, KCNQ3, KCNT2, KCTD20, KEAP1, KLF14, KRTAP7-1, LCN12, LDOC1, LHCGR, LHFPL5, LIN28B, LIPN, LOC100129924, LOC101928761, LOC102723899, LRRC8A, LTC4S, LY6G6D, MEI4,
MFSD1, MIA2, MINDY4, MKRN3, MKX, MMP20, MSH4, MTMR7, MYADM, MYO18B, NAALADL2, NCAM2, NDUFB3, NDUFV3, NEFL, NR5A2, NRXN2, ORAI1, OSBPL1A, OSMR, OTOG, PARD3, PDCD11, PGAP1, PGK2,
PHYHIPL, PIGX, PJA2, PLA2G1B, PMP2, PNMA1, PNN, POU2AF1, PRKRA, PRPS1, PRSS12, PSME2, PTPN13, R3HDM2, RAD54B, RET, RFX2, RGS13, RGS8, RIPK2, RSPRY1, RWDD2B, SEC14L5, SFRP1, SLC15A2,
SLC15A5, SLC1A7, SLC22A4, SLC23A2, SLC38A2, SLC39A6, SLC4A10, SMC6, SMURF2, SP8, SPINK1, SPMAP2, SPRR3, SSRP1, ST6GAL2, STAC3, SUN3, SYN1, SYT16, TACC1, TBC1D12, TEKTL1, TFAP4, TFF1, TH,
THEMIS2, TMEM210, TMEM35B, TMPRSS11E, TMPRSS2, TMPRSS5, TNFSF14, TNR, TRAF7, TRIM2, TRIM35, TSSK2, TVP23B, UBD, UBE2I, UBR2, UHRF2, UPB1, UROD, VWA3B, ZBTB22, ZFYVE9, ZP2, ZPBP2

Gene list: SFTPC_KO_GSE35989_48_mouse_lung (type II cells)
Study: GSE35989
Link: http://www.ncbi.nlm.nih.gov/geo/query/acc.cgi?acc=GSE35989
